Organism: Homo sapiens
Source: KnockTF
Method: differential expression after knockdown or knockout of a transcription factor or cofactor; direction is not given

Most changed genes, in the source's order (500):
ZNF836, NR2F1, WWC1, PDE4D, RSAD2, SULF2, CPNE4, THAP10, IL21R, KIAA1755, IGSF9B, GRIA2, CNGB1, C1orf21, PTPN14, VCAN, TMEM132E, FLJ13224, SCN4B, HUNK, FBXO43, LAMB4, MCTP1, IRGM, H19,
CTTNBP2, DRC11, COL5A3, TPO, PROX1, PDCD1, GPX5, PRF1, CCDC149, SPINK4, SERPINE2, IL33, ADAMTS17, KRT78, GLDC, IGFBP3, TEX14, GRAMD1B, ADCYAP1R1, UNC80, CCNI2, SLC32A1, KNDC1, HMCN1, GNMT,
PRSS23, ABI3BP, LINC02908, COL20A1, CLLU1, TSHZ2, PRUNE2, TSSK4, ADAMTSL3, EVPL, UCP3, FIBCD1, RGPD8, HHLA2, NRP2, AGT, CALD1, COL9A1, ZNF532, SMO, FREM1, SPIB, MTTP, CPA5, TMCC3,
TECTA, PCDH12, ETNK2, ROPN1L, HMGA2, BACE1, JSRP1, PDGFRA, ANKRD35, ADAM28, DNAI4, KMO, ST14, ODAD3, KIF4B, SLC4A8, SGCE, HPGDS, TNS4, AMPD1, RHBDL3, INHBE, HES2, DPYSL3, RNF112,
GNAL, PTPRM, CACNB4, TMOD4, EPB41L4A, SIGLEC12, STOX1, VSIG1, MSI1, LRRN3, LILRA2, MAP2, OVCH2, LRP2, PROM2, SLC25A27, TSNAXIP1, ATP6V0A4, EYA4, NECAB1, SLC14A2, DSC1, NRG2, PPP1R14D, NR4A3,
PLA2G3, SPOCK2, CPZ, TLR1, MARVELD3, GPR132, PRDM11, ARHGEF37, GDPD2, SH3BP4, UGT2B7, CCT6B, ZFR2, CACNA1G, ADAM11, TRIM9, GCK, CYP2J2, PCNX2, CAPN11, SLC24A4, NTRK3, LDLRAD2, CTSO, GDF9,
MLC1, CYP1A1, ZNF483, SNORD22, RFPL4A, HOXC13, DRD2, HAP1, SOX30, TAS2R38, CEBPE, PPP1R3A, MAJIN, KIR2DL1, APOLD1, HSD17B14, SOX4, DUOX1, C20orf144, DIP2C, STEAP2, VWA3B, AMZ1, SLEAR, CNFN,
KIR3DL3, DISP3, VEGFD, NKX3-1, DNAH9, HLA-DPA1, SRGAP3, DDIT4, SIGLEC14, WDR38, MAN1C1, PDE9A, PKD1L1, PGBD3, WWTR1, SLC9A7, MMP2, SLC14A1, CDH22, CAGE1, INCA1, CATSPERB, SERF1A, PIGR, NPW,
PRTN3, RUNX2, ABCB11, FGF23, VLDLR, SLC5A12, SGCB, PARM1, FGG, SLC60A1, NLRP6, KLHDC7A, SLIT3, DLGAP2, CRIPTO, CSTA, CHGB, RAMP1, SPEF2, P2RX1, ZNF829, MYEOV, MST1, SLC2A3, FREY1,
MEFV, CXorf58, SOD3, RIGI, SLC2A14, TMEM63C, RPGRIP1, PTPRN2, DNAI3, CLVS1, LILRB3, SMCR5, SAMD11, CPN1, MRGPRE, ARC, LEMD1, ATP8A1, SP5, MGAT4A, CMPK2, SMPDL3A, SLC11A1, MBLAC1, GRHL3,
PDE2A, SCAMP5, ARHGEF33, ADPRHL1, CDK5R2, NAV1, TFAP2A, NECTIN1, ADCY2, GHR, H1-1, MYO5C, CKAP4, SLC13A5, PRTG, RSPH10B2, DSEL, STOX2, KCNE1, TIGIT, CES1, SCN4A, TTC39B, SOX13, CES5A,
TBC1D16, NBEA, CSF1R, TMEM207, SPACA3, LINC01816, ARMC3, C1orf220, SCRT1, SORL1, TGIF2LX, MYBL1, FMO4, EGR1, SULT1C4, BMF, SOX8, LGI2, ZNF415, FGA, SLC9A9, ZNF667, PLA2G4C, LRP2BP, ZNF425,
DLK1, CPNE6, TRIM54, MMRN1, LCN15, MEIS3, UBASH3B, FOXD3, SFRP5, GUCY1B2, AQP6, SCARA5, MTRNR2L8, MASP2, ZFHX2, RIC3, ANKRD33, PTPRB, DNAAF19, CLC, TMEM150B, PBX1, TUBA3D, DLGAP3, NID1,
GRIA3, COL5A1, POU2F3, CACNG8, ADAMTS16, BMP6, HSF2BP, CCDC141, CTLA4, CDYL2, CELP, ATP8B5P, DNAH2, KIF19, PRRT4, NPY1R, B4GALT6, COL4A6, CTSW, HPN, NNMT, SYTL2, CES1P1, TEKT3, NECTIN4,
COL25A1, NPTXR, SNCAIP, IL5RA, ICOSLG, PPP2R2C, LGI4, TSPAN18, TMEM176B, SARDH, KRT17, PLEKHA6, GPR61, FAM153A, GPD1, AIFM3, INSRR, SYT14, SYNE2, UNC13A, BHLHE40, NEU4, C2, WNT16, RASL10A,
RNF125, CRB1, ADAD2, PIK3R5, ANKRD53, MYH7B, DNAH3, FCGR2A, TMEM158, KRCC1, DSG1, TSPAN7, MNDA, DYNC2H1, FAM50B, SVOPL, LOC440173, JAG1, DPY19L2P3, AADAC, CFAP65, SVIL, SERPINI1, ZG16B, PLPP4,
CFB, FAIM2, TNFSF4, OVGP1, OSM, PCSK9, ADHFE1, DGCR5, PIK3R3, RPA4, MS4A3, BOLA1, TMEM86A, IGFBP1, LIAT1, ANKRD24, TEX9, SULT2A1, LEKR1, KCNAB1, PCBP3, GATA4, C1QTNF9B, LOC401127, TEX19,
LY96, LBX2, C15orf62, HSPA6, L1CAM, ATP2A3, ZNF404, MYOM2, YBX2, EPN3, CCDC85A, ARHGEF10L, DCX, TRPM3, FER1L4, RASD2, SALL4, PDGFRB, APC2, LCT, RHOU, MYCT1, MYH2, TRPM1, PLCE1,
RTN1, KCNJ16, HKDC1, DPYSL5, C2orf81, IP6K3, TXLNB, ADCY1, HS6ST2, CARNS1, OVOL1, TRHR, GPR4, RP1L1, GPR173, SIRPB2, RYR2, TTC23L, DEMA1, UGT1A8, FCGBP, ANTXR1, POLN, IGFBP4, AKAP3,
RUNX1T1, PXT1, PODNL1, SPOCD1, SUSD3, CD3D, CD14, MYO1A, SAMD9, CCDC80, AP3B2, PBLD, ARHGEF5, SLC26A7, PRRX2, HOXD8, APOB, EBF4, FER1L6, TENT5C, PLCZ1, GPC1, KLHDC7B, SPTBN5, TMEM171

Perturbed factor: POLR2G (DataSet_02_09)
